Organism: Homo sapiens
Source: Enrichr library Drug Perturbations from GEO
Set type: genes differentially expressed after treatment with a drug or compound
Resource: http://www.ncbi.nlm.nih.gov/geo/

Up-regulated or higher (239):
PGD BIN2 NRIP3 BCL3 LITAF TRIM5 PSMC1 SSH1 ADI1 KCTD7 SLC25A20 SDCBP CCL4 PTTG1IP PSMB2 ANKMY2 OSTF1 ADRM1 AARS1 GLIPR1 DDIT3 GABARAPL1 TXNL1 SH3BP5 C1orf54
SLC2A3 HCK GSR ATP6V1A TUBA1A GBP2 ZNF274 GDI1 SEL1L3 LYN BLVRB SLC4A1AP SMCO4 NCF2 HOXA1 TNF ATF5 SAT1 RAB5IF DENND5A COQ10B OSGIN1 LRP10 ANXA5 ARFGAP3
PSMC2 ARF4 FAM111A CES3 PSMB6 CSTB HMOX1 GABARAPL2 MT1HL1 TUG1 JAK1 SARAF ACYP2 RASSF2 TPM4 ACBD3 CARS1 SQSTM1 GAB2 TRAM1 NUP58 LGALS3 SPP1 RPL38 PRDX1
OPHN1 FTH1 PRKCB AVPR1B CMTM6 ME1 CLU SEC61G LPXN NCF1C PSMD3 S100A4 CCL2 FTH1P5 PSMD1 GBA1LP NEU1 RIT1 CEBPB NINJ1 S100A8 PSMB7 KIAA0232 FKSG49 MPZ
IFRD1 EVI2A LGALS8 CAPN2 ARHGAP25 SLC38A2 UFD1 HEXB LOC440434 H2BC12 TES TRIOBP TMEM41B USP3 FAAP24 PSMC4 PSMD11 GCLM ZYX CREG1 GLRX S100A11 TMEM208 FTL MYD88
RABAC1 CARD8 HECA MT2A LY96 MSRB1 CCL3 TNFAIP2 SEC31A MT1X IFT88 LGALS1 FILIP1L HAUS2 ALAS1 ASAH1 PARP4 PKM ARMCX3 LMNA YPEL5 CREB3L2 RXRA ZNF222 CYB5R1
NQO2 CD58 TUBA4A CAPG LTB TFE3 SQOR MIR21 SLC7A11 NPLOC4 KCTD9 SCD5 ID2B SYNRG PTPRE PTPRC ZNF747 LIMS1 PLP2 SEM1 PLEK NFKBIA TMEM39A ANXA2 ABHD3
PSMD2 ZNF652 MAP1LC3B ZNF721 PPP1R11 TXNRD1 LASP1 NFIL3 PMAIP1 APOL2 CCL20 LOC100286895 CHPF2 PSMA1 ANPEP ADCY7 IQGAP1 PSMD4 KRCC1 NQO1 RGS2 KEAP1 BSCL2 EMP3 VPS39
ADAM17 TNFRSF10B ANXA2P2 PIR RCBTB2 TYROBP PSAP VIM MT1H COPB1 SEC61B RPS11 TRIP4 ZDHHC7 USO1 UNKL CCND3 BABAM1 TSPAN13 DENND4B PSMB4 CCR1 NEK7 TMBIM1 SH3GLB1
ITGAX PHF11 HS1BP3 ALOX5AP UBXN4 SNHG32 IDH1 ANXA7 WDR26 ANXA1 RAB6C CASP7 CD53 VCP

Down-regulated or lower (361):
AASDHPPT ABCC4 ABCE1 ABHD14A ABT1 ACAT1 ACTL6A ADGRA3 ADSL ADSS2 AGAP7P AGPAT5 AK2 ALDH5A1 AMD1 ANKRD27 ANKRD55 ANTKMT APEH APEX1 ASL ATP5F1D ATP5MC1 ATP8B4 ATR
AZU1 BAHCC1 BCKDHA BCKDHB BCL11A BCS1L BDH1 BEX1 BOP1 BUD23 BZW2 C1QBP C9orf78 CA8 CAD CARM1 CARS2 CCDC86 CCNB1 CCND2 CCNH CD302 CD320 CD81 CDC45
CDK4 CETN3 CFAP298 CFD CIB1 CITED2 CKS2 CLC CNTRL COQ2 CORO1B CRYZ CTPS1 CTSG CXCR4 DAZAP1 DBF4 DCTPP1 DCXR DDT DDX10 DDX21 DDX41 DDX46 DLEU1
DNAAF5 DNAJA3 DNAJC12 DNPH1 DPAGT1 DPH2 EBNA1BP2 EIF1AX EIF4EBP1 EIF4EBP3 ELANE ENDOG ENOPH1 ESF1 ESYT1 EXOSC5 FABP5 FAHD2A FAM216A FAM86B1 FAR2 FARSA FCGR1BP FCGR1CP FIBP
FKBP4 FTSJ1 FUT4 FXN GAL GAR1 GATD3 GCSHP5 GINS2 GLOD4 GLRX5 GNL2 GPD1L GRAMD4 GRPEL1 GSPT1 HADH HDHD5 HEATR1 HILPDA HSD17B10 HSPA14 HSPE1 HYPK IARS2
IFITM1 IFRD2 IFT57 IGLL1 IL2RG ILF2 IMP4 IMPA2 INTS13 IPO4 ITGA4 ITM2A KATNB1 KBTBD11 KIAA0930 LAP3 LAS1L LDHA LPL LYSET MACROD1 MAD1L1 MAD2L1 MAK16 MARCKSL1
MCM7 MDN1 MED21 MEST MGLL MICAL2 MIF MIPEP MLC1 MPO MPV17 MRM3 MRPL12 MRPL15 MRPL16 MRPL24 MRPL3 MRPL4 MRPS17 MRPS2 MRPS30 MRPS7 MRTO4 MS4A3 MTHFD1
MTR MYC MZB1 NAA15 NARS2 NAT10 NCAPD3 NDUFAF4 NDUFV1 NEFH NEK4 NELFCD NHP2 NIP7 NIPSNAP2 NME1 NOC3L NOLC1 NOP16 NPM3 NR2F2 NSDHL NTHL1 NUDT1 NUP155
NUP37 NUTF2 OGFOD1 OXCT1 P2RY2 PA2G4 PALM2AKAP2 PAXIP1 PBK PCID2 PDF PDSS1 PDZD8 PEBP1 PFAS PFDN2 PHB1 PHF10 PITPNC1 PLAC8 PMS1 PNP POLD2 POLE3 POLR1C
POLR1E POLR1G POLR2H POLR2I PPM1G PPP1R14B PRCC PRDX4 PRG2 PRKDC PRKRA PRMT1 PRMT3 PRMT5 PRPS2 PRTN3 PSMB8 PSMG1 PSTPIP2 PTGER2 PUM3 PUS1 PUS7 PWP2 PYGL
QDPR QTRT1 RAB33A RAB4A RABEPK RANGRF RCN2 RFC3 RIDA RLIG1 RNASE2 RPIA RPP40 RRP9 RSAD1 RUVBL1 RUVBL2 SAC3D1 SACS SCO2 SDHAF3 SEH1L SERBP1 SERINC5 SERPINB10
SERPINB2 SETP4 SHLD2 SIAH2 SIGMAR1 SLC22A4 SLC25A15 SLC27A2 SLC29A1 SLC38A10 SLC39A4 SLC43A3 SLC4A2 SLC5A6 SLC75A1 SLIRP SMARCC1 SMPDL3B SMS SMYD3 SNRNP40 SNRPA1 SORL1 SREK1 SRI
SRM SRPX SRRD SSB SSRP1 STAR STIP1 STK26 STOML2 SUPV3L1 SYNCRIP SYNGR2 TAF9 TCFL5 TECR TENT5A TFB1M TFB2M TFDP2 TFRC THYN1 TIMM10 TIMM13 TIPIN TJP2
TM7SF3 TMCO6 TMEM109 TMEM123 TMEM147 TMEM33 TNFAIP8 TOMM40 TRAP1 TRAPPC6A TRDV3 TRGC2 TRIAP1 TRIP13 TSPOAP1 TTC27 TWNK U2SURP UBE2G2 UBE2M UBE2N UCHL5 UCK2 UNG URB2
UROS UTP3 VARS1 VKORC1 WDR12 WDR18 WDR3 XYLT1 YWHAH ZDHHC3 ZNF593

Gene list: Curcumin 969516 human GSE16160 sample 3425
Study: GSE16160
